# CPC014 PC3 6H-r2146-10.0

Organism: Homo sapiens
Source: Enrichr library LINCS L1000 Chem Pert
Set type: genes differentially expressed after treatment with a drug or compound
Resource: https://clue.io/

Up-regulated or higher (95):
ABR ACP1 ACTN2 AKAP8L ANGPT2 ANKRD12 ANP32A APEH APOE APOOL ARHGAP12 ASB4 ASCC1 ASRGL1 ATP6V1E1 BBLN BRD3OS BSPRY C11ORF48 C2CD5 C5 CALM3 CAPN11 CCL25 CD81
CDH3 CDHR1 CEP97 CFHR4 CLN3 CNGB3 CNTN1 CRTAP DDX28 DICER1 DNAI2 EDEM3 ELAVL1 EP300 EPOR ERLIN1 EZH1 FBXO9 FNBP1 FRS3 GADD45A GBE1 GDI2 HSD17B11 HSP90B1
HSPG2 HSPH1 IGHM ITGA2 JUN KCNMA1 KDM4A KDM4B KRT12 LAP3 LOXL1 MAP2K2 MARS1 MEIS3P1 MPIG6B MTMR7 NBR1 NCR3 NOX4 NPM1 NR0B2 NREP PHGDH PKLR PKP3
PLS1 POLD4 PPP1R14B PRB1 PRC1 PRKAG2 PTK2B PTMA PTPRC RFPL2 RFX1 RITA1 RPA2 RPL18 STIMATE TJAP1 TMEM258 TMEM97 ZNF329 ZNF586

Down-regulated or lower (85):
- ACSBG1 (acyl-CoA synthetase bubblegum family member 1)
- ADM (adrenomedullin)
- AFM (afamin)
- AKR1C1 (aldo-keto reductase family 1 member C1)
- AKT3 (AKT serine/threonine kinase 3)
- AMACR (alpha-methylacyl-CoA racemase)
- ANAPC5 (anaphase promoting complex subunit 5)
- AQP1 (aquaporin 1 (Colton blood group))
- ARID5B (AT-rich interaction domain 5B)
- ASAP3 (ArfGAP with SH3 domain, ankyrin repeat and PH domain 3)
- ASMT (acetylserotonin O-methyltransferase)
- ATN1 (atrophin 1)
- ATP6V0A2 (ATPase H+ transporting V0 subunit a2)
- BHLHE40 (basic helix-loop-helix family member e40)
- BRF2 (BRF2 general transcription factor IIIB subunit)
- CACNB1 (calcium voltage-gated channel auxiliary subunit beta 1)
- CALM1 (calmodulin 1)
- CAPNS1 (calpain small subunit 1)
- CARMIL1 (capping protein regulator and myosin 1 linker 1)
- CASP10 (caspase 10)
- CCL5 (C-C motif chemokine ligand 5)
- CD164 (CD164 molecule)
- CD27 (CD27 molecule)
- CDC14B (cell division cycle 14B)
- CDKN2D (cyclin dependent kinase inhibitor 2D)
- CHIC2 (cysteine rich hydrophobic domain 2)
- CHKA (choline kinase alpha)
- CHRNG (cholinergic receptor nicotinic gamma subunit)
- CLDN18 (claudin 18)
- CLDN3 (claudin 3)
- CLDN7 (claudin 7)
- CLINT1 (clathrin interactor 1)
- CNTNAP1 (contactin associated protein 1)
- COMT (catechol-O-methyltransferase)
- COPB2 (coat protein complex I subunit beta 2)
- CSNK2A1 (casein kinase 2 alpha 1)
- CSPG4 (chondroitin sulfate proteoglycan 4)
- CTRB2 (chymotrypsinogen B2)
- DCAF7 (DDB1 and CUL4 associated factor 7)
- DDX3X (DEAD-box helicase 3 X-linked)
- DNMBP (dynamin binding protein)
- EGFR (epidermal growth factor receptor)
- EIF2B3 (eukaryotic translation initiation factor 2B subunit gamma)
- EPB41L1 (erythrocyte membrane protein band 4.1 like 1)
- ESRRG (estrogen related receptor gamma)
- EYA2 (EYA transcriptional coactivator and phosphatase 2)
- F11R (F11 receptor)
- FBXO38 (F-box protein 38)
- FDFT1 (farnesyl-diphosphate farnesyltransferase 1)
- FH (fumarate hydratase)
- GNL3L (G protein nucleolar 3 like)
- GTF3C2 (general transcription factor IIIC subunit 2)
- H2BC8 (H2B clustered histone 8)
- HCN2 (hyperpolarization activated cyclic nucleotide gated potassium and sodium channel 2)
- HESX1 (HESX homeobox 1)
- HLA-DMA (major histocompatibility complex, class II, DM alpha)
- INTS3 (integrator complex subunit 3)
- LINC01565 (long independently transcribed non-coding RNA 1565)
- LPGAT1 (lysophosphatidylglycerol acyltransferase 1)
- LSR (lipolysis stimulated lipoprotein receptor)
- MAPKAPK2 (MAPK activated protein kinase 2)
- NPAS2 (neuronal PAS domain protein 2)
- NRAS (NRAS proto-oncogene, GTPase)
- NUS1P3 (NUS1 pseudogene 3)
- PCM1 (pericentriolar material 1)
- PHKB (phosphorylase kinase regulatory subunit beta)
- PLCB3 (phospholipase C beta 3)
- PRKAR1B (protein kinase cAMP-dependent type I regulatory subunit beta)
- PSMB10 (proteasome 20S subunit beta 10)
- RAC2 (Rac family small GTPase 2)
- RECK (reversion inducing cysteine rich protein with kazal motifs)
- RUVBL1 (RuvB like AAA ATPase 1)
- RXYLT1 (ribitol xylosyltransferase 1)
- SNX13 (sorting nexin 13)
- SPAG7 (sperm associated antigen 7)
- STAT5B (signal transducer and activator of transcription 5B)
- TP53BP1 (tumor protein p53 binding protein 1)
- ZNF93 (zinc finger protein 93)
- ZNHIT1 (zinc finger HIT-type containing 1)
- ZPBP (zona pellucida binding protein)
- ZRSR2 (zinc finger CCCH-type, RNA binding motif and serine/arginine rich 2)
- ZSCAN12 (zinc finger and SCAN domain containing 12)
- ZSCAN16 (zinc finger and SCAN domain containing 16)
- ZYX (zyxin)
- ZZEF1 (zinc finger ZZ-type and EF-hand domain containing 1)
